# GPR64 knockdown 96h A375

Organism: Homo sapiens
Source: Enrichr library L1000 Kinase and GPCR Perturbations
Set type: genes differentially expressed after knockdown, knockout, mutation or overexpression of the named gene
Resource: https://clue.io/

Up-regulated or higher (300):
A4GNT, ABCC5, ABL2, ACOX3, ACTA2, ANTXR1, APC, ARFGAP2, ASMT, ATF4, ATF7IP2, ATG9A, ATP2C2, ATP5F1A, BAG5, BAMBI, BATF3, BAZ2A, BCCIP, BFSP2, BMP8B, BSDC1, BTBD18, BTN2A1, BTRC,
C1QTNF1, C22orf46P, C9orf40, CACFD1, CACNA1I, CASP9, CBFA2T2, CBX8, CCK, CD1A, CD27, CD4, CD44, CDC37L1, CDH9, CDK5RAP3, CDKN2B, CEBPA, CHIA, CHPF, CHRNB4, CIITA, CLK3, CLXN, CMKLR2,
CNNM2, COL19A1, COQ6, CSN1S1, CSNK1D, CSPP1, CXCR5, CYBC1, DAAM2, DAP, DBF4B, DBT, DECR1, DEF6, DENND2A, DENND6B, DIAPH3, DKKL1, DLG5, DOP1A, DRD4, DTX3, DUS2, DYM, ECSIT,
EEF1AKMT2, EIF3D, EIF3M, ENO2, ETFDH, EXOC7, FAM193B, FGD2, FICD, FKBP14, FKBP15, FOXD2, FOXJ2, FZR1, GABRP, GARNL3, GARS1, GAS1, GDNF, GET1, GFOD2, GNA12, GNPDA1, GOLGA1, GPC5,
GRAP2, GRM2, GSTA4, GTF2H2B, H2AC15, H3-4, HCRTR1, HERC1, HERC6, HFE, HIF1AN, HMGCS2, HTR2A, HTR7P1, IDUA, IFNA16, IFT20, IL18BP, IMP3, IRF3, ITGB4, JUND, KCND1, KCNH1, KCNMB2,
KDM3A, KHDC4, KIAA0087, KIF2A, KMT2D, KNL1, KRTAP4-7, LBX1, LCOR, LIMS3, LOC100130741, LOC100131298, LOC100507619, LOC155060, LONP1, LRFN3, LRRC37A4P, MAGEA3, MAGEA6, MAN1B1, MAP2K2, MAPK4, MAPK8IP3, MARCHF5, MARS1,
ME2, MED16, MED6, MED9, MEG3, MEGF8, MFN1, MGAT1, MGAT5, MLLT1, MR1, MRPS18C, MSRB2, MTRF1L, MUC6, MYLK, MYO5A, NAA60, NAB1, NADSYN1, NAIP, NANS, NAV3, NCKAP1L, NLE1,
NOC3L, NPC1, NPC1L1, NR2C1, NR5A1, NRDE2, NUDCD3, OGA, OSBP, P2RY1, PAH, PAX8, PCDHA10, PCDHGA1, PCDHGA3, PCM1, PDE4DIP, PEX10, PHF21A, PIAS2, PIGB, PIGH, PIGL, PIK3R4, PKDREJ,
PLCB3, PLEKHH3, PLEKHM2, PNN, PODXL2, POLR2C, PPFIA3, PPP1R2, PRELID3B, PRMT8, PSAP, PTPRN2, RAB26, RAB7A, RABEPK, RCBTB1, RHEB, RNF146, RORB, RRP9, SARDH, SAYSD1, SCO2, SEMA3C, SERP1,
SFI1, SHFL, SIGLEC7, SIL1, SIN3B, SLC1A4, SLC30A5, SLC35A2, SLC6A5, SLFN12, SLIT1, SMAD2, SMAD5-AS1, SMARCA2, SOCS6, SP140, SPATA6L, SPIN2A, SREK1IP1, SSX5, ST20, ST3GAL2, ST3GAL6, STAM2, SUN1,
SYNE1, SYNGR2, SZT2, TAF6L, TBC1D15, TECPR2, TEFM, TERF1, TIMM22, TIPARP, TKFC, TM4SF4, TM9SF3, TMEM231, TNFAIP1, TNNI3K, TNPO1, TOM1L1, TOR1A, TOR4A, TPM2, TRADD, TREH, TRIL, TRIM3,
TRIM46, TRPM4, TSKU, U2SURP, UFM1, URGCP, VDAC3, VPS35, VPS4B, WBP1L, WHRN, WNT1, WWC1, XCR1, YJU2, ZBTB7C, ZFPL1, ZFTRAF1, ZNF221, ZNF222, ZNF227, ZNF280A, ZNF518A, ZNF556, ZNF764

Down-regulated or lower (300):
AASS ABCC9 ACADL ADCK2 AFF2 ALDOAP2 ALOX12P2 ALOX5 ANG ANO2 ANXA11 AP1S1 APOBEC2 APP ARF3 ARHGDIG ASB13 ASCL3 ASF1A ATAD5 ATP1A2 ATXN8OS AURKC BCL2 BLTP1
BMP15 BMP7 BORCS8 BSCL2 BTBD7 CA14 CACNB1 CACNG5 CANX CASP6 CASQ2 CASR CAT CCR4 CDH7 CDK1 CHAT CHRNA2 CHRND CLEC1A CLPS CNGB3 CNOT4 COA7 COX16
CPAP CRABP2 CRHR1 CSF3 CSTF2 CTNNA3 CTRB2 CTRC CUL2 CYP2U1 DAPK2 DCTN1 DCTPP1 DGCR11 DLX2 DNAAF2 DNAH3 DUT EEF2KMT EFNA2 EFR3B EIF2B1 ELAC2 ELF1 ELOVL2
ENOPH1 ENSA ENTREP2 EPS15L1 ETV7 EXOSC2 EYA3 FBXO42 FGF23 FMO6P FOXG1 FSTL4 GABPA GABRR2 GCHFR GINS2 GIT2 GJD2 GLP1R GNL3LP1 GOT2 GPR135 GPR137 GPR21 GPR75
GPX3 GRIN2C H3C12 H3C6 H4C2 H4C6 HACD3 HEYL HMGB1 HMGN5 HNRNPD HP1BP3 HRH2 HROB IFNG IGSF9B IHH IL2 IL3 IQGAP1 KANK1 KANSL1L KAT8 KCNG1 KCNH2
KCNIP2 KIAA0232 KIAA0894 KIR2DL3 KIR2DS1 KIR2DS2 KIR3DX1 KITLG KLF12 KLK15 KRT33B KRTAP2-4 LARGE1 LIMD1 LOC100131510 LOC100507009 LOC100507630 LOC283683 LOC729164 LOC79999 LPCAT4 LRRC14 LSM1 LUZP4 MAS1
MBTPS1 METTL22 MRPL46 MTREX MYL3 NCAPD3 NCF1C NDUFA5 NDUFB6 NDUFS1 NEUROD4 NFIB NIPAL3 NME8 NOL12 NOS3 NOX1 NPFF NPY6RP NR6A1 NSD1 NUP88 OAZ3 ONECUT2 OPRL1
OPRM1 OR1A1 OR1D2 OR5I1 OR7A5 OSBPL7 PARD3 PARD6B PART1 PBOV1 PCNA PCSK7 PEX1 PGPEP1 PIK3C3 PISD PIWIL2 PKMYT1 PLIN2 PLK4 PNLIPRP1 PNMA2 POLR3F POLR3K PPIA
PPIB PPP1R12B PPP1R16B PRDM16 PRIM2 PRKAR2A PRMT2IP PRND PSMB2 PSMD2 PTPN11 RAD51B RARG RBL2 RBM12B-AS1 RBP4 RECQL5 RENBP RFPL2 RHO RNF130 RNF17 ROBO4 ROS1 RPL7A
RSRC2 RUSF1 SC5D SCAF11 SCGB1D1 SDHAP1 SGCA SLC12A6 SLC1A6 SLC29A2 SLC5A7 SLC6A4 SLC8A2 SMAGP SMG5 SNAP25 SNRNP27 SNTB2 SNX7 SOCS3 SOD3 SP3P SSTR2 STS SYNC
SYNPO2L TAF1 TAF6 TARS2 TBX21 TCP10L TCP10L3 TEP1 TEX261 TIMM17A TMEM164 TMEM186 TMEM53 TNFSF12 TNK2 TNP2 TRDMT1 TRPM8 TSBP1 TSPAN4 TUBA1B UBE2NL UCK2 UCN UCP3
UGGT1 UPK2 UQCRB USP25 USP34 UTP20 VAMP4 WSCD2 XPC YBX2 ZBTB1 ZDHHC3 ZKSCAN3 ZNF142 ZNF154 ZNF236 ZNF287 ZNF35 ZNF384 ZNF44 ZNF544 ZNF557 ZNF586 ZNF614 ZSCAN12
